Set: CPC006 EFO27 6H-azd8055-10.0
Species: Homo sapiens
Database: Enrichr library LINCS L1000 Chem Pert
Set type: genes differentially expressed after treatment with a drug or compound
Resource: https://clue.io/

Up-regulated or higher (73):
- ABCA5 (ATP binding cassette subfamily A member 5)
- ACBD3 (acyl-CoA binding domain containing 3)
- ADGRE5 (adhesion G protein-coupled receptor E5)
- AFP (alpha fetoprotein)
- AGK (acylglycerol kinase)
- AOX1 (aldehyde oxidase 1)
- APEH (acylaminoacyl-peptide hydrolase)
- APMAP (adipocyte plasma membrane associated protein)
- ARF6 (ARF GTPase 6)
- ATF4 (activating transcription factor 4)
- ATP2C1 (ATPase secretory pathway Ca2+ transporting 1)
- ATP6V0E1 (ATPase H+ transporting V0 subunit e1)
- ATXN2L (ataxin 2 like)
- ATXN7L1 (ataxin 7 like 1)
- B3GAT1 (beta-1,3-glucuronyltransferase 1)
- BCL2L10 (BCL2 like 10)
- BRAP (BRCA1 associated protein)
- CACNB2 (calcium voltage-gated channel auxiliary subunit beta 2)
- CAPN10 (calpain 10)
- CAPN6 (calpain 6)
- CAPN9 (calpain 9)
- CASP6 (caspase 6)
- CD81 (CD81 molecule)
- CDH13 (cadherin 13)
- CFAP68 (cilia and flagella associated protein 68)
- CHRNG (cholinergic receptor nicotinic gamma subunit)
- CLEC4A (C-type lectin domain family 4 member A)
- CLN3 (CLN3 lysosomal/endosomal transmembrane protein, battenin)
- CLN8 (CLN8 transmembrane ER and ERGIC protein)
- CMAS (cytidine monophosphate N-acetylneuraminic acid synthetase)
- CNOT6 (CCR4-NOT transcription complex subunit 6)
- COMT (catechol-O-methyltransferase)
- COQ8A (coenzyme Q8A)
- CRIPT (CXXC repeat containing interactor of PDZ3 domain)
- DCAF6 (DDB1 and CUL4 associated factor 6)
- DENR (density regulated re-initiation and release factor)
- DLEC1 (DLEC1 cilia and flagella associated protein)
- DMAC2 (distal membrane arm assembly component 2)
- DNAH6 (dynein axonemal heavy chain 6)
- EAF2 (ELL associated factor 2)
- EPB41L1 (erythrocyte membrane protein band 4.1 like 1)
- FAM182B (family with sequence similarity 182 member B)
- FKBP1A (FKBP prolyl isomerase 1A)
- FOXO3 (forkhead box O3)
- FUBP1 (far upstream element binding protein 1)
- GFAP (glial fibrillary acidic protein)
- GTPBP1 (GTP binding protein 1)
- ITGA5 (integrin subunit alpha 5)
- KIAA0753 (KIAA0753)
- KIF2C (kinesin family member 2C)
- KLF3-AS1 (KLF3 antisense RNA 1)
- LAG3 (lymphocyte activating 3)
- LOC644450
- MELK (maternal embryonic leucine zipper kinase)
- NFX1 (nuclear transcription factor, X-box binding 1)
- NPHP4 (nephrocystin 4)
- NR0B2 (nuclear receptor subfamily 0 group B member 2)
- NR3C1 (nuclear receptor subfamily 3 group C member 1)
- OXA1L (OXA1L mitochondrial inner membrane insertase)
- PPP2R5D (protein phosphatase 2 regulatory subunit B'delta)
- PTK2B (protein tyrosine kinase 2 beta)
- PWP1 (PWP1 homolog, endonuclein)
- RECK (reversion inducing cysteine rich protein with kazal motifs)
- RHO (rhodopsin)
- RNPS1 (RNA binding protein with serine rich domain 1)
- SMC1A (structural maintenance of chromosomes 1A)
- SPAG7 (sperm associated antigen 7)
- STK10 (serine/threonine kinase 10)
- TAF1D (TATA-box binding protein associated factor, RNA polymerase I subunit D)
- TBC1D31 (TBC1 domain family member 31)
- TFDP1 (transcription factor Dp-1)
- VAV3 (vav guanine nucleotide exchange factor 3)
- ZNF224 (zinc finger protein 224)

Down-regulated or lower (73):
ABCC8, ADH5, AJAP1, AMDHD2, ANGPT2, ARHGAP35, ARID5B, ARMC9, ATN1, ATP2B2, ATP2C1, ATP5F1D, ATP6V1D, ATP8B2, ATXN10, CBLB, CD320, CDC40, CEP290, COX7C, CPA2, CTNNA1, CYLD, CYP1A2, DDB2,
DICER1, EDEM3, EN1, EPS8L2, ERC2, FAM149B1, FKBP4, FPGS, FRS3, GYG2, HLA-B, HLA-DRA, ITGA2B, KLHL21, LIMCH1, NPEPL1, PHGDH, PLXDC1, PLXNA1, POLR1HASP, PRX, RAB11FIP2, REEP4, RFPL2, RPA1,
RREB1, SESN1, SLC22A1, SPEN, SPINK2, SSTR3, TMEM161A, ZNF148, ZNF783, ZNF79, ZNF839, ZNF84, ZNHIT1, ZNHIT2, ZNHIT3, ZNHIT6, ZP2, ZPBP, ZRSR2, ZSCAN12, ZSCAN16, ZYX, ZZEF1
